# DUSP22

Organism: Homo sapiens
Source: CM4AI KOLF21J CRISPRi Gene Perturbation Atlas, Harmonizome

Up-regulated genes (212):
EIF2AK2, SLFN12L, TUBA4B, COG4, BAIAP2L1, HTR1F, CAPN9, EOMES, STAB1, UTS2B, SLC6A18, LY6G5C, MANBA, TMEM191C, BORCS8, PDE6C, ABCD2, CDC50B, DHRS2, CACNG3, CXCL16, HNRNPAB, OTOA, MUC5B, SLC45A1,
PTGS1, VIL1, NHLRC4, SPC24, SLC25A34, CD68, GREM2, PXDC1, DMRT3, FGF16, PTGER2, RS1, SPRING1, ABCB11, ALDH3B1, SERTM2, LRRC25, PLAC8, CARD18, NUSAP1, DIPK1C, TNS4, HP1BP3, FOLR3, ARR3,
ZNF831, GYPB, TAT, GFY, ADNP, DSTYK, UBE2U, FOLR1, CACNA1S, KLLN, FAM177B, ME2, MPST, TMEM198, IMPG2, CFAP45, GOLGA6C, H3C11, CDX1, ISLR, FAM220A, TBXA2R, TEX48, DNAH12, ROBO4,
CLCA4, MCCC2, TRIM45, KRT34, APOBEC4, PJA1, PRELP, ITGAM, VSTM1, MRPS2, ENTPD6, CFAP141, SCUBE1, DUXA, USF2, POMC, ZNF701, TNR, CXCL1, HTR3E, MAP3K4, GRXCR1, RNF111, SHPK, EVI2A,
SLC18A1, PNPLA2, ZBTB18, PTPN7, CPLX4, POTEE, H3-5, MRLN, UBE2O, ANGPTL6, TM4SF1, PRM1, DLX3, IL31RA, MYEOV, MIEF2, PATE2, PDHA2, RNF148, IL4R, CDHR2, CDH10, WTIP, RASGRP3, BAZ1A,
SMPD1, CCR9, C4orf17, SLC6A19, CFAP119, SLPI, OPRL1, RASA4, C11orf42, TOMM40L, PRTN3, CXorf58, MEIKIN, C1QTNF9, CNR2, SMPX, ATOH7, FAM131C, ELP6, PRKAA2, MRPS24, C22orf42, KLRK1, ADH1B, CD177,
USP26, TRPV6, SLC22A24, TSHZ1, ZNF280B, DERA, ARPP19, ZNF366, EFCAB12, SLC6A7, GGTA1, PSMD4, MS4A5, RGS11, SLC6A20, CFAP299, UBXN8, SLC6A2, EPHA5, F5, GPRC6A, FOSB, THSD8, F11, CALN1,
MEIG1, GZMM, HLF, RASAL3, DCP2, WFDC9, IZUMO4, SPHK1, RBM3, EBF4, ARMC2, RBBP8NL, MYOZ2, RANBP2, ASB10, MYH8, CD163, ARHGEF15, AMER3, CCDC159, DSPP, TCHH, B3GNT8, GPR75, SERPINA10,
H2BC3, GPR78, PAGE4, SLC47A2, MOV10L1, TPM2, HAPLN1, SERGEF, MYO1A, CFAP61, EPB42, CDH6
